Organism: Homo sapiens
Source: Harmonizome dataset CMAP Signatures of Differentially Expressed Genes for Small Molecules
Set type: small molecule perturbation
Association: gene-small molecule associations by differential expression of gene following small molecule perturbation
Measurement: gene expression by microarray

Increased expression (97):
- ADH6 (alcohol dehydrogenase 6 (class V))
- ADIRF (adipogenesis regulatory factor)
- ANG (angiogenin)
- ANK2 (ankyrin 2)
- APBA3 (amyloid beta precursor protein binding family A member 3)
- AQP7 (aquaporin 7)
- BDNF (brain derived neurotrophic factor)
- BPY2 (basic charge Y-linked 2)
- BRF1 (BRF1 general transcription factor IIIB subunit)
- CASZ1 (castor zinc finger 1)
- CD160 (CD160 molecule)
- CDC25C (cell division cycle 25C)
- CLIP2 (CAP-Gly domain containing linker protein 2)
- CNNM2 (cyclin and CBS domain divalent metal cation transport mediator 2)
- CSPG4 (chondroitin sulfate proteoglycan 4)
- CTC1 (CST telomere replication complex component 1)
- DMC1 (DNA meiotic recombinase 1)
- DNAJB12 (DnaJ heat shock protein family (Hsp40) member B12)
- DST (dystonin)
- EDN3 (endothelin 3)
- EFS (embryonal Fyn-associated substrate)
- EHD2 (EH domain containing 2)
- ENPEP (glutamyl aminopeptidase)
- FDPS (farnesyl diphosphate synthase)
- FLRT2 (fibronectin leucine rich transmembrane protein 2)
- GABRB2 (gamma-aminobutyric acid type A receptor subunit beta2)
- GFER (growth factor, augmenter of liver regeneration)
- GP9 (glycoprotein IX platelet)
- GPR22 (G protein-coupled receptor 22)
- GSTA1 (glutathione S-transferase alpha 1)
- GSTT1 (glutathione S-transferase theta 1)
- GUCA2B (guanylate cyclase activator 2B)
- H2BC8 (H2B clustered histone 8)
- HAAO (3-hydroxyanthranilate 3,4-dioxygenase)
- HS6ST1 (heparan sulfate 6-O-sulfotransferase 1)
- IGFALS (insulin like growth factor binding protein acid labile subunit)
- IL36RN (interleukin 36 receptor antagonist)
- INCENP (inner centromere protein)
- KCNC1 (potassium voltage-gated channel subfamily C member 1)
- KLC2 (kinesin light chain 2)
- KLK3 (kallikrein related peptidase 3)
- LAMB2 (laminin subunit beta 2)
- LHPP (phospholysine phosphohistidine inorganic pyrophosphate phosphatase)
- LIMD2 (LIM domain containing 2)
- LLPH (LLP homolog, long-term synaptic facilitation factor)
- LOC730101 (uncharacterized LOC730101)
- LOX (lysyl oxidase)
- MIR22HG (MIR22 host gene)
- MMP16 (matrix metallopeptidase 16)
- MYCN (MYCN proto-oncogene, bHLH transcription factor)
- MYLK (myosin light chain kinase)
- NBR2 (neighbor of BRCA1 lncRNA 2)
- NDUFA2 (NADH:ubiquinone oxidoreductase subunit A2)
- NEU3 (neuraminidase 3)
- NFIB (nuclear factor I B)
- NRP1 (neuropilin 1)
- OCM2 (oncomodulin 2)
- PAGE4 (PAGE family member 4)
- PAK4 (p21 (RAC1) activated kinase 4)
- POLR2L (RNA polymerase II, I and III subunit L)
- POMT2 (protein O-mannosyltransferase 2)
- PPY (pancreatic polypeptide)
- PRB4 (proline rich protein BstNI subfamily 4)
- PRKG2 (protein kinase cGMP-dependent 2)
- PROS1 (protein S)
- PTCRA (pre T cell antigen receptor alpha)
- PTGDS (prostaglandin D2 synthase)
- PVR (PVR cell adhesion molecule)
- RELN (reelin)
- RERE (arginine-glutamic acid dipeptide repeats)
- RHAG (Rh associated glycoprotein)
- RPL10 (ribosomal protein L10)
- RPL23AP53 (ribosomal protein L23a pseudogene 53)
- SCN11A (sodium voltage-gated channel alpha subunit 11)
- SERHL2 (serine hydrolase like 2)
- SFTPA2 (surfactant protein A2)
- SH2D3A (SH2 domain containing 3A)
- SIGLEC5 (sialic acid binding Ig like lectin 5)
- SLC12A8 (solute carrier family 12 member 8)
- SLC16A3 (solute carrier family 16 member 3)
- SLC22A7 (solute carrier family 22 member 7)
- SORT1 (sortilin 1)
- SPACA9 (sperm acrosome associated 9)
- SRPK3 (SRSF protein kinase 3)
- SSTR4 (somatostatin receptor 4)
- STS (steroid sulfatase)
- SVIL (supervillin)
- SYCE1L (synaptonemal complex central element protein 1 like)
- TNPO2 (transportin 2)
- TPM3 (tropomyosin 3)
- TUBA4B (tubulin alpha 4b)
- USP53 (ubiquitin specific peptidase 53)
- XCL1 (X-C motif chemokine ligand 1)
- XIST (X inactive specific transcript)
- ZFTRAF1 (zinc finger TRAF-type and ring finger containing 1)
- ZNF442 (zinc finger protein 442)
- ZNF695 (zinc finger protein 695)

Decreased expression (99):
DOK2, CDR2L, C5AR1, RIGI, ALDOAP2, ZFHX3, SLC44A1, SLC68A1, HPR, GBP2, SRD5A3, NINJ2, FRMPD1, CHMP1A, LIME1, SPATA2L, SLC15A3, ZNF177, ARRB1, ASPSCR1, PIP, CPTP, SMYD5, ISG15, CEP131,
GIT1, FANCC, MBL1P, ANKRD13C-DT, PTDSS2, PLPPR1, MAP3K14, PARP16, LINC00260, KLHL26, BRAF, IMPDH1, GSDMD, RIPK1, MICAL3, TBX19, LZTR1, GPC3, PLEKHG6, EEF1AKMT3, GTF2F2, ZNF37BP, BTF3P11, USP5, PGGT1B,
TOM1, ARFGAP1, STAT5A, EPHX1, MYBL1, ADA2, SLC16A4, RNF19A, TRPC5, SIDT1, INPP5E, APBB1IP, TESPA1, LTC4S, CD37, CHRNA5, POR, GATB, H1-4, NT5C, SETD1A, PPP1R3C, CACNB4, FMO4, NAALAD2,
RPS6KB2, NCKAP1L, GPNMB, MAGEH1, SLC20A2, WT1-AS, KIAA0753, ANKRD40, OCLN, NME8, NOL12, SERPINE2, PLA2G12A, FBXL7, STAG3L4, ZBED8, ZC3H3, NEDD4, ACADSB, SH3GLB2, SLC35F6, COPG2IT1, CD79B, C3orf18

Gene set: roxithromycin-2992
